Tasquinimod
Homo sapiens, Enrichr library LINCS L1000 Chem Pert Consensus Sigs

Set type: genes differentially expressed after treatment with a drug or compound
Resource: https://maayanlab.cloud/sigcom-lincs/#/Download

Up-regulated or higher (243):
A2M, ABHD6, ADA, ADD3, AHNAK, AK4, AKR1B10, ALDH18A1, ALDH1A2, ALDH1A3, ALDH3A1, ALDH5A1, ANO1, ANXA1, ANXA6, AOC1, ARID5B, ASH2L, ATIC, ATP2B4, ATP5MC2, ATXN1, AZIN1, B2M, B4GALT4,
BCHE, BPHL, BRD2, BZW1, CAPN3, CBFB, CBR3, CCDC47, CCNG1, CD34, CD83, CFI, CHD9, CHI3L2, CHL1, CLEC11A, CLIC1, CLIC4, CNIH3, CPQ, CREB3L2, CRYL1, CTSH, CTSO, CXCL14,
CXCL8, CYBA, DAXX, DDHD2, DDX21, DDX42, DGLUCY, DIO2, DMD, DRC9, ECPAS, EGR3, EIF2S3, EIF4B, EIF4G1, ELOVL5, EMP3, ERAP1, ERAP2, ERGIC2, FABP1, FABP7, FAM171A1, FGF1, FKBP11,
FMOD, FNDC3A, FNDC3B, FOLR1, FOXC1, FTO, FUS, FXYD3, FZD7, GANAB, GATM, GGH, GLDC, GOLGA8A, GOLGA8H, GPI, GPM6B, GRAMD1C, GSTP1, HEY2, HIBCH, HILPDA, HLA-B, HMG20A, HMGA2,
HNRNPA2B1, HNRNPA3, HSP90AA1, HSPD1, IDH2, IFI16, IFI27, IFIH1, IFITM1, IFRD2, IGFBP5, IMPDH2, IQGAP2, ISG20, ISLR, ITGA6, ITM2C, ITPKB, KDM3A, KDM6A, KLK8, KRCC1, KRT5, LAMP3, LARP1,
LEF1, LMO2, LMO4, LONP2, LRP4, LYN, LYPD1, MAGED2, MAGT1, MAP4K4, MARCKS, MARF1, MATN2, MBTPS1, MDFIC, MECOM, MED24, MEF2C, MPHOSPH8, MPPED2, MRPS16, MSL1, MSRA, MSX1, MX2,
MYLIP, NDN, NFAT5, NFKBIE, NMI, NPM1, NQO1, NR3C1, NRN1, NRP2, NT5E, OAS3, P4HA1, PABPC3, PAH, PBLD, PCK1, PCLAF, PCOLCE2, PCYOX1, PDE8A, PDIA3, PER2, PFKFB3, PGAM1,
PHACTR1, PHF11, PIR, PJA2, PLAT, PLOD2, PLP1, PLSCR4, PMP2, PRAME, PRC1, PRKCQ, PRKD3, PRKDC, PROM1, PTCH1, PTPRZ1, PUDP, RAD23B, RARRES1, RBMS1, RBP1, RNH1, S100A7, S100B,
SAT1, SATB2, SCD, SCRG1, SELENOP, SERPINA3, SF3B1, SFRP1, SGCB, SLC26A2, SLC4A4, SLC5A6, SMC1A, SOBP, SPARCL1, SRPX, SRSF1, SRSF7, STAT3, STK10, SUCLG2, SYK, TARBP1, TBC1D9B, TCERG1,
TGFBR3, TMT1A, TNFAIP3, TOMM20, TPBG, TRPM4, TSPAN7, TSPAN8, TUBB, TUBB2A, TYRP1, VPS13C, WIPF1, XAF1, XRCC5, YWHAZ, ZBTB38, ZC3HAV1

Down-regulated or lower (248):
AAMDC, ACSL1, ACTC1, ACTG2, ADGRF5, AGR2, AGT, AGTR1, AK1, ALDH1A1, AMIGO2, AMOTL2, ANOS1, ARG2, ARHGAP29, ARNT2, ASNS, ASS1, ATP6V1D, ATP8A1, ATP9A, AXL, BCAM, BCL2L1, C1QB,
C7, CALB2, CASD1, CCN1, CD1E, CD36, CD4, CD52, CD55, CD9, CDC34, CDC42EP1, CDH13, CDR2L, CHAC1, CHGB, CHIC2, CITED2, CKB, CKM, CLCN4, CLGN, CLU, CNPY3, COL10A1,
COXFA4, CPA3, CPB1, CRP, CTSD, CXCL13, CXCL9, CYB5A, DCLK1, DCN, DDAH1, DDX3Y, DES, DNAJC12, DOCK4, DPM3, DPP4, DPYSL2, DSE, EEF1A2, EHD2, EIF1AY, ENG, ENPP2, EPB41L4B,
EPHA2, EPHA3, EXT1, F5, FBP1, FCER1A, FIS1, FKBP4, FNBP1L, FUT1, FZD2, GADD45A, GATA2, GDF15, GNG11, GOT1, HABP2, HEBP1, HOXB2, HPCAL1, HSD17B6, HSPB3, HSPB8, HYOU1, IDO1,
IGFBP6, IL32, INA, INHBA, INHBB, INHBE, JMJD6, KAZN, KCNK3, KCNS3, KDM5D, KLK2, KLK3, KRT15, KRT18, KRT23, KRT7, LAPTM4B, LDOC1, LIMCH1, LMO3, LRRN3, MAOB, MAP7, MB,
MBOAT2, MEST, MET, MICAL2, MID1IP1, MIOS, MME, MMP1, MMP7, MTCL1, MXRA7, MYRF, NAPA, NAV3, NBEA, NEBL, NELL2, NIT1, NMNAT2, NMU, NNMT, NPTX2, NPY, NUAK1, NUPR1,
NVL, NXN, OGFRL1, ORC1, P3H2, PAEP, PAFAH1B1, PAPSS2, PCLO, PDGFC, PEG10, PHC2, PHLDA2, PLAAT3, PLAC8, PLEKHO1, PLK2, PLPP2, PLXNB2, PLXND1, PMM2, PMP22, PON3, PPL, PPP1R3C,
PRKAR2B, PRKCA, PRPF4, PRUNE2, PTGDS, PVALB, PXDN, PYCARD, QSOX1, RAP1GAP2, RARRES2, REPS2, RETREG1, RFTN1, RGS2, RIN2, RND3, RPS4Y1, RTN1, RTN2, S100A8, SCGB1A1, SCGN, SDC4, SH3TC1,
SHB, SLC38A1, SLC3A1, SLC4A2, SMCO4, SMPDL3A, SNAP25, SOCS2, SORT1, SPON2, SPP1, SRD5A1, SSBP2, ST6GALNAC5, STAB1, STC1, STK39, STX3, STX6, SUPV3L1, SYT1, TACC2, TAX1BP3, TCTA, TDO2,
TENT4A, TES, TFF1, TGFB1, TGFBR2, TGM2, THEMIS2, TIMM22, TLR4, TM4SF4, TMEM176B, TMSB15A, TNNC1, TNNT1, TOX3, TRIB3, TSPAN13, TSPAN4, TUFT1, USP9Y, ZBTB18, ZNF185, ZNF586
